KRT7
Homo sapiens, Harmonizome dataset CM4AI KOLF21J CRISPRi Gene Perturbation Atlas

keratin 7, type II. The protein encoded by this gene is a member of the keratin gene family. The type II cytokeratins consist of basic or neutral proteins which are arranged in pairs of heterotypic keratin chains coexpressed during differentiation of simple and stratified epithelial tissues. This type II cytokeratin is specifically expressed in the simple epithelia lining the cavities of the internal organs and in the gland ducts and blood vessels. The genes encoding the type II cytokeratins are clustered in a region of chromosome 12q12-q13. Alternative splicing may result in several transcript variants; however, not all variants have been fully described. [provided by RefSeq, Jul 2008] (NCBI Entrez Gene Database, 3855)

Set type: gene perturbation
Association: gene-gene perturbation associations by differential expression of gene A following perturbation of gene B
Measurement: gene expression by RNA-seq

Increased expression (249):
IL22RA1 KDM6B GPR20 RFPL2 TNFAIP3 PCDH8 TDRD1 TNS4 LCN15 UBA7 DLX4 S100A1 DPYD SLC15A5 CYP2E1 TRIM17 NDST4 TNNI1 TRPC6 PEAR1 IQCJ UMOD NME8 OR2AG1 AIFM3
LRRC61 MUC20 STOML1 PRSS22 SMCO3 GPR78 TPH1 WFDC11 EYA4 ADAMTS18 R3HDML ABRA LKAAEAR1 GALNT9 FGF8 FGF4 PTK6 OXT B3GNT3 ADH6 HLA-DPA1 GRP OVCH2 SPACA3 TNFSF4
ZNF804A MSC VWC2L SCPPPQ1 DUSP9 ZNF705D GATA2 LEKR1 HSH2D NDN POU2F3 HNF1B PCDHGC3 LGSN VCX3B ACER1 ADGRG7 SPATA31G1 SMIM32 EXOC1L CATSPERZ CABCOCO1 AJM1 TTLL13 ELFN2
PROP1 MYH3 MGAM PGLYRP2 EXOC3L4 PIWIL1 NKX2-5 PCDHA5 IZUMO1 HRH4 STKLD1 NYAP2 SPOCK2 NECAB2 CHADL SLC6A1 GPR55 CLDN5 FAM43B MYOT BHLHA9 NHLRC1 KCNAB3 MSX2 CBLN3
CKM ACTA1 AXDND1 CLIP4 FAM78A ENTHD1 TBPL2 LRRIQ3 IGFALS ADAM8 GABRR3 CCDC27 FAM209A ENTPD2 ENTPD3 RPS25 PCDHGA1 OXSM RTBDN TIGIT KCNK6 SLA2 GAGE10 GRIN1 LCT
CLDN34 UBQLNL DQX1 PIH1D2 LMOD3 KCNN4 SDR42E2 PLCD4 DCT TMEM253 NAT2 PLA2G2A LRRN4 EVI2A LPCAT3 UPK1A DMRT1 ITGB3 PCDH12 ALS2CL ZCCHC12 LRRK2 KLK14 UNCX FBXO40
C20orf144 BEAN1 OCM CFB OXER1 RTN4RL1 ASAH2 CYP2C19 KRTAP10-4 HHIPL2 GH2 TSKS LST1 CLUL1 ALLC A1CF TMEM215 TAS2R46 GREM1 SDSL TGM7 SNTN SAP25 SLCO1C1 JPH2
NDUFA12 SUN3 PTGDR FOSB ACKR2 PLA2G4B ALOX15B IFI16 FRS3 HGH1 CCDC3 TIGD6 KLRD1 ZNF543 POLRMT ABCA1 ATL1 RPL3 B9D2 FAM32A SKIC8 EVA1A ADGRA2 RNF207 NBPF9
TMBIM6 PLAU MOB3B ULK3 CSF2RA ATRAID CAPS2 PNPLA4 CACFD1 RHOH ITPA RPL11 ARF6 BIRC2 TMEM39B NUMA1 CAPN1 WASL CCDC102B COX14 CARF IPO7 TST PLPPR2 SNCA
TAF2 GRM7 EXD3 ATPAF2 FJX1 PRSS8 ATP5F1B GNPNAT1 VASN NPAS2 PTTG1 RPS10 CRELD2 DMRTA1 YIPF2 WDR20 ST6GALNAC4 GOLGA7 APOBEC3D TAF15 ARPC2 MAGT1 PPP1R17 SHFL

Decreased expression (110):
- CDH6 (cadherin 6)
- SLC3A1 (solute carrier family 3 member 1)
- MYCBPAP (MYCBP associated protein)
- TGFBI (transforming growth factor beta induced)
- GAS1 (growth arrest specific 1)
- TMIGD3 (transmembrane and immunoglobulin domain containing 3)
- C3orf49 (chromosome 3 open reading frame 49)
- ZNF799 (zinc finger protein 799)
- ZNF473 (zinc finger protein 473)
- FAM78B (family with sequence similarity 78 member B)
- ZHX1 (zinc fingers and homeoboxes 1)
- ZNF182 (zinc finger protein 182)
- KRT7 (keratin 7)
- SLCO1B1 (solute carrier organic anion transporter family member 1B1)
- TOR4A (torsin family 4 member A)
- SIRAL1 (SIR2 antiphage like 1)
- BTN3A3 (butyrophilin subfamily 3 member A3)
- CHD5 (chromodomain helicase DNA binding protein 5)
- NYAP1 (neuronal tyrosine phosphorylated phosphoinositide-3-kinase adaptor 1)
- C2orf80 (chromosome 2 open reading frame 80)
- PODNL1 (podocan like 1)
- GMPPB (GDP-mannose pyrophosphorylase B)
- ANG (angiogenin)
- CD5 (CD5 molecule)
- ABCC3 (ATP binding cassette subfamily C member 3)
- TFCP2L1 (transcription factor CP2 like 1)
- C7orf78 (chromosome 7 open reading frame 78)
- CYTIP (cytohesin 1 interacting protein)
- CALCR (calcitonin receptor)
- ANGPTL3 (angiopoietin like 3)
- TMEM190 (transmembrane protein 190)
- EPHA3 (EPH receptor A3)
- OCA2 (OCA2 melanosomal transmembrane protein)
- FLRT3 (fibronectin leucine rich transmembrane protein 3)
- IFIH1 (interferon induced with helicase C domain 1)
- CFAP126 (cilia and flagella associated protein 126)
- MYADML2 (myeloid associated differentiation marker like 2)
- NBPF20 (NBPF member 20)
- KLHL10 (kelch like family member 10)
- RASA4 (RAS p21 protein activator 4)
- CCN3 (cellular communication network factor 3)
- SYT3 (synaptotagmin 3)
- MUC19 (mucin 19, oligomeric (gene/pseudogene))
- MAPT (microtubule associated protein tau)
- FBXO48 (F-box protein 48)
- ALX4 (ALX homeobox 4)
- GRK5 (G protein-coupled receptor kinase 5)
- KRT222 (keratin 222)
- SMTNL2 (smoothelin like 2)
- VSTM2A (V-set and transmembrane domain containing 2A)
- CLDND2 (claudin domain containing 2)
- ACSL6 (acyl-CoA synthetase long chain family member 6)
- SHISA6 (shisa family member 6)
- MRPL35 (mitochondrial ribosomal protein L35)
- ATRIP (ATR interacting protein)
- EFCAB10 (EF-hand calcium binding domain 10)
- SLC1A3 (solute carrier family 1 member 3)
- EFHD2 (EF-hand domain family member D2)
- HAUS8 (HAUS augmin like complex subunit 8)
- MIER2 (MIER family member 2)
- HAS2 (hyaluronan synthase 2)
- SPTBN4 (spectrin beta, non-erythrocytic 4)
- PATJ (PATJ crumbs cell polarity complex component)
- TRMT2A (tRNA methyltransferase 2A)
- PRMT6 (protein arginine methyltransferase 6)
- CCM2 (CCM2 scaffold protein)
- BEGAIN (brain enriched guanylate kinase associated)
- IGLON5 (IgLON family member 5)
- C16orf95 (chromosome 16 open reading frame 95)
- NR2C2 (nuclear receptor subfamily 2 group C member 2)
- LRIF1 (ligand dependent nuclear receptor interacting factor 1)
- MSANTD4 (Myb/SANT DNA binding domain containing 4 with coiled-coils)
- RPL39L (ribosomal protein L39 like)
- PRDM4 (PR/SET domain 4)
- GRK2 (G protein-coupled receptor kinase 2)
- CDC42BPG (CDC42 binding protein kinase gamma)
- MVB12B (multivesicular body subunit 12B)
- FGF12 (fibroblast growth factor 12)
- ADCK2 (aarF domain containing kinase 2)
- NR2E3 (nuclear receptor subfamily 2 group E member 3)
- TRIM8 (tripartite motif containing 8)
- RIC8B (RIC8 guanine nucleotide exchange factor B)
- SPOCK3 (SPARC (osteonectin), cwcv and kazal like domains proteoglycan 3)
- CATSPERG (catsper channel auxiliary subunit gamma)
- LOC728743 (zinc finger domain-containing protein LOC728743)
- WDR47 (WD repeat domain 47)
- PLP2 (proteolipid protein 2)
- TPR (translocated promoter region, nuclear basket protein)
- IKBKG (inhibitor of nuclear factor kappa B kinase regulatory subunit gamma)
- MARCHF5 (membrane associated ring-CH-type finger 5)
- PLA2G3 (phospholipase A2 group III)
- AP5B1 (adaptor related protein complex 5 subunit beta 1)
- SLC33A2 (solute carrier family 33 member 2)
- NT5C (5', 3'-nucleotidase, cytosolic)
- ACAP1 (ArfGAP with coiled-coil, ankyrin repeat and PH domains 1)
- GALNT8 (polypeptide N-acetylgalactosaminyltransferase 8)
- DPYS (dihydropyrimidinase)
- MATN4 (matrilin 4)
- DYSF (dysferlin)
- CHKA (choline kinase alpha)
- BRAT1 (BRCA1 associated ATM activator 1)
- INSYN2A (inhibitory synaptic factor 2A)
- EXOSC7 (exosome component 7)
- COQ8A (coenzyme Q8A)
- NMU (neuromedin U)
- AOX1 (aldehyde oxidase 1)
- METTL21A (methyltransferase 21A, HSPA lysine)
- SCPEP1 (serine carboxypeptidase 1)
- TRIM56 (tripartite motif containing 56)
- SLC41A2 (solute carrier family 41 member 2)
